Set: diazoxide-2052
Species: Homo sapiens
Database: Harmonizome dataset CMAP Signatures of Differentially Expressed Genes for Small Molecules
Set type: small molecule perturbation
Association: gene-small molecule associations by differential expression of gene following small molecule perturbation
Measurement: gene expression by microarray

Increased expression (99):
SFTPB BMP4 SIX3 CAMKMT AKR7A3 IL6ST ZNF286A SAMD9 TBX2 ACACB GALNT14 ZFTRAF1 CASP2 UBQLN4 CNPPD1 CPAP CENPT LOC202181 CYP3A4 ORC5 FOS PRKAG2 HSPA6 NCKIPSD IGL
FBXO38 GTPBP6 ZNF552 CDKN1C PPP4R3B EHBP1 STXBP6 BTRC SIRT5 LIME1 CAPN2 ARAP1 TUBG2 ZNF385D FAF2 EGR2 WIPI2 SLC7A7 SETD6 RDH11 VPS26C TAF9B MMP14 NAB2 GRIK5
ERN2 EPS8L1 FBXO21 PPIA BICD1 TUBD1 TNFRSF8 DHODH KMT5A TNK1 ZFX FOXA2 EDAR CD101 TBC1D2B CDC5L PPP1R3D RHOT2 PDGFA RRAD LMO7 BRD3OS TRIM9 H2AX MAP4
GAL3ST4 AGPAT4 SUGP1 KCNJ1 GRIK2 PLEKHM1 EML2 GPR37 PODXL2 FBXW10B OLFM4 RNF122 CDKAL1 VPS37A MPI SLC30A5 BMPR2 KCNJ8 TCP11L1 PCM1 FGF1 CYP1A1 CACYBP STK3

Decreased expression (99):
- GRPR (gastrin releasing peptide receptor)
- BICRA (BRD4 interacting chromatin remodeling complex associated protein)
- BTBD2 (BTB domain containing 2)
- LOC100272216
- DNAJC17 (DnaJ heat shock protein family (Hsp40) member C17)
- CEP131 (centrosomal protein 131)
- CYP27B1 (cytochrome P450 family 27 subfamily B member 1)
- HOXA1 (homeobox A1)
- PARD6A (par-6 family cell polarity regulator alpha)
- BCAS4 (breast carcinoma amplified sequence 4)
- B4GALT2 (beta-1,4-galactosyltransferase 2)
- ABHD4 (abhydrolase domain containing 4, N-acyl phospholipase B)
- MED22 (mediator complex subunit 22)
- NCS1 (neuronal calcium sensor 1)
- TRPM4 (transient receptor potential cation channel subfamily M member 4)
- ZNF862 (zinc finger protein 862)
- ANAPC2 (anaphase promoting complex subunit 2)
- HS1BP3 (HCLS1 binding protein 3)
- MAFG (MAF bZIP transcription factor G)
- MOSPD3 (motile sperm domain containing 3)
- TMCC2 (transmembrane and coiled-coil domain family 2)
- LSM2 (LSM2 homolog, U6 small nuclear RNA and mRNA degradation associated)
- PLCG2 (phospholipase C gamma 2)
- FPGS (folylpolyglutamate synthase)
- XRCC1 (X-ray repair cross complementing 1)
- FZD7 (frizzled class receptor 7)
- EML4 (EMAP like 4)
- ZMYM3 (zinc finger MYM-type containing 3)
- ANKRD36B (ankyrin repeat domain 36B)
- TAF12 (TATA-box binding protein associated factor 12)
- PTK6 (protein tyrosine kinase 6)
- CCDC68 (coiled-coil domain containing 68)
- ZNF580 (zinc finger protein 580)
- PLEKHM2 (pleckstrin homology and RUN domain containing M2)
- KDM5C (lysine demethylase 5C)
- MGAT4A (alpha-1,3-mannosyl-glycoprotein 4-beta-N-acetylglucosaminyltransferase A)
- BBOF1 (basal body orientation factor 1)
- POLE (DNA polymerase epsilon, catalytic subunit)
- KIFAP3 (kinesin associated protein 3)
- PPBP (pro-platelet basic protein)
- HIRA (histone cell cycle regulator)
- RNF25 (ring finger protein 25)
- SELENOP (selenoprotein P)
- DEAF1 (DEAF1 transcription factor)
- HYMAI (hydatidiform mole associated and imprinted)
- OLFML2A (olfactomedin like 2A)
- RAB33B (RAB33B, member RAS oncogene family)
- PARM1 (prostate androgen-regulated mucin-like protein 1)
- C1orf56 (chromosome 1 open reading frame 56)
- ZNF324 (zinc finger protein 324)
- RELB (RELB proto-oncogene, NF-kB subunit)
- ASAP3 (ArfGAP with SH3 domain, ankyrin repeat and PH domain 3)
- PLCD1 (phospholipase C delta 1)
- CHAF1B (chromatin assembly factor 1 subunit B)
- GID4 (GID complex subunit 4 homolog)
- EMP3 (epithelial membrane protein 3 (MAM blood group))
- TIMM10B (translocase of inner mitochondrial membrane 10B)
- APOO (apolipoprotein O)
- TGFB3 (transforming growth factor beta 3)
- RPAP1 (RNA polymerase II associated protein 1)
- ALDH2 (aldehyde dehydrogenase 2 family member)
- ICE2 (interactor of little elongation complex ELL subunit 2)
- MCM3AP-AS1 (MCM3AP antisense RNA 1)
- ARRB2 (arrestin beta 2)
- LPAR6 (lysophosphatidic acid receptor 6)
- EDEM2 (ER degradation enhancing alpha-mannosidase like protein 2)
- ZMAT5 (zinc finger matrin-type 5)
- ZFP36 (ZFP36 zinc finger CCCH-type)
- TINAGL1 (tubulointerstitial nephritis antigen like 1)
- CLIC3 (CLIC family member 3)
- POLI (DNA polymerase iota)
- ZNF273 (zinc finger protein 273)
- PIGA (phosphatidylinositol glycan anchor biosynthesis class A)
- DCLRE1A (DNA cross-link repair 1A)
- WDR76 (WD repeat domain 76)
- IRF1 (interferon regulatory factor 1)
- PACSIN3 (protein kinase C and casein kinase substrate in neurons 3)
- GNG11 (G protein subunit gamma 11)
- CHRNA5 (cholinergic receptor nicotinic alpha 5 subunit)
- SLC35H1 (solute carrier family 35 member H1)
- ERF (ETS2 repressor factor)
- DDIT4 (DNA damage inducible transcript 4)
- CBY1 (chibby 1, beta catenin antagonist)
- ST3GAL5 (ST3 beta-galactoside alpha-2,3-sialyltransferase 5)
- CCNT1 (cyclin T1)
- SYTL2 (synaptotagmin like 2)
- GLI3 (GLI family zinc finger 3)
- ZNF232 (zinc finger protein 232)
- NME6 (NME/NM23 nucleoside diphosphate kinase 6)
- ELP3 (elongator acetyltransferase complex subunit 3)
- ZBTB48 (zinc finger and BTB domain containing 48)
- ARHGDIB (Rho GDP dissociation inhibitor beta)
- FLCN (folliculin)
- ARHGAP12 (Rho GTPase activating protein 12)
- PCF11 (PCF11 cleavage and polyadenylation factor subunit)
- DEF6 (DEF6 guanine nucleotide exchange factor)
- ANXA2P3 (annexin A2 pseudogene 3)
- STX5 (syntaxin 5)
- TRAPPC6A (trafficking protein particle complex subunit 6A)
